Silenced gene: KIFC2
Organism: Homo sapiens
Source: CM4AI KOLF21J CRISPRi Gene Perturbation Atlas, Harmonizome

Up-regulated genes (285):
ABHD15, ACKR3, ACY3, ADAM29, ADAMTS4, ADI1, AGAP2, AIFM3, AKNAD1, ALB, ALLC, ALOXE3, ANGPTL5, AP1M1, APLNR, APOA5, APOC4, AQP6, ARL13A, ARL5C, ASCL3, ATOSA, AVIL, BAAT, BCAS3,
BSND, C15orf62, C20orf144, C22orf42, C2orf78, C7orf57, CARD6, CCDC17, CCDC57, CCNI2, CCR4, CD52, CD53, CD68, CDK20, CDK5R2, CELA2A, CELA3B, CERS5, CFAP206, CFP, CHRD, CHRM3, CIBAR2, CIMAP1B,
CIROP, CLDN20, CLEC5A, COL19A1, COLEC10, CORO6, CORT, COX4I2, CPO, CRMP1, CT55, CTRL, CTXND2, CYP26B1, DAW1, DBH, DBN1, DCHS2, DNAH8, DPY19L1, DYNLRB2, ECM1, EDAR, EMP1, ENTR1,
ERCC6, ESPNL, ESRRG, EXTL1, FAM240B, FAM240C, FBXO5, FKBP1C, FNDC8, FRG2C, FUT5, GAS2L2, GCSAM, GDA, GFRA4, GJB1, GNAS, GNRH1, GOLGA6A, GOLGA7B, GPR20, GRK4, GSN, GTF2A2, GTPBP4,
H2AC12, HBG2, HES7, HEYL, HIGD1C, HSP90AB1, HTR1B, IDI2, IGFBP7, ILDR2, INHA, ISG20L2, ISL1, IZUMO1, JAK3, JSRP1, KAT8, KCNE1, KCNH4, KCNK15, KCNK3, KCNQ4, KCNS1, KCNT1, KIFC2,
KLLN, LBX2, LLGL2, LMO1, LMTK2, LOC124903233, LOC124903372, LONRF2, LRRC56, LRRC74B, LSM8, LY86, MAOB, MAP3K19, METTL2B, METTL9, MGARP, MPHOSPH10, MPP4, MPST, MS4A12, MSANTD1, MUC1, MYEOV, MYH2,
MYLK4, NEU4, NFAM1, NHLRC1, NKX6-2, NPHS2, NPPC, NR1I2, NR2F1, NT5M, NUMBL, NUPR1, NXPH4, ODAM, OR10A3, OR2L3, OR2L5, OR51L1, OR52P1, OR6F1, OTUD6B, OXCT2, PAX7, PCARE, PDCD1LG2,
PDF, PGBD1, PIK3R6, PITPNM3, PITX2, PJA1, PLCZ1, PNPLA1, POM121L2, POT1, PPIC, PRB3, PRB4, PRDX1, PRH1-TAS2R14, PROB1, PROK2, PROSER1, PRPF3, PRPH2, PRR22, PRRX1, PRSS33, PRSS55, PTGS1,
RAB44, RAB7A, RAI2, RPS14, RSPH4A, RTN4RL1, S100PBP, SACK1A, SCN10A, SCN11A, SCNN1A, SLC22A11, SLC22A14, SLC25A18, SLC2A5, SLC34A2, SLC35D3, SLC67A1, SLITRK1, SMARCA4, SMIM35, SNTN, SOSTDC1, SP100, SPAAR,
SPAM1, SPATS1, SPI1, SPINT2, SST, STAP1, STING1, SULT2A1, SVOP, SYNPO, SYT15, TAL2, TBC1D26, TCEA1, TCIM, TDRD10, TEX13B, TEX35, TEX36, TEX48, THTPA, TICRR, TIGD4, TLR1, TLR3,
TMEM132C, TMEM163, TMEM217, TMEM248, TMEM260, TMEM40, TMPRSS6, TPPP2, TRAPPC5, TRIQK, TTC33, TUBA4B, TUBB1, TUBB8, TWIST1, ULBP3, UPB1, USH2A, UVSSA, VDAC1, VSX2, VWA7, WRAP73, WSCD2, WWP2,
ZBTB8A, ZC2HC1B, ZC3H12D, ZCCHC12, ZMYND10, ZMYND15, ZNF366, ZNF66, ZNF813, ZNHIT2
